BRD-K01436366_XMD-1150_SKBR3_24_h_3.33_um
Homo sapiens, Harmonizome dataset LINCS L1000 CMAP Signatures of Differentially Expressed Genes for Small Molecules

Set type: small molecule perturbation
Association: gene-small molecule associations by differential expression of gene following small molecule perturbation
Measurement: gene expression by L1000 assay

Increased expression (50):
1060P11.3, ACAT2, ALDOC, AREG, BNIP3L, CDKN1A, CES1, CIRBP, CLDN10, COL4A5, CORO1C, CPA3, CRIM1, DAPK1, DMXL2, DYNLT1, FOLR1, G6PD, GNLY, HOPX, HPGD, IGFBP2, ILK, JUN, KLK5,
LAGE3, LGALS1, MAN1A1, MCOLN1, MYH10, NRGN, PF4, PRCP, QKI, QPCT, RHOB, RYBP, SAT1, SELENOP, SNX2, SPINK2, SRRM2, STK39, TBC1D9, THBS1, TMEM45A, TSPAN13, TSPAN3, TUBB6, VNN1

Decreased expression (67):
- TSPAN8 (tetraspanin 8)
- EPB41L3 (erythrocyte membrane protein band 4.1 like 3)
- COLEC12 (collectin subfamily member 12)
- COL15A1 (collagen type XV alpha 1 chain)
- LGALS3BP (galectin 3 binding protein)
- CCR2 (C-C motif chemokine receptor 2)
- ICAM3 (intercellular adhesion molecule 3)
- SPRY2 (sprouty RTK signaling antagonist 2)
- SERPINF1 (serpin family F member 1)
- NR2F1 (nuclear receptor subfamily 2 group F member 1)
- MGP (matrix Gla protein)
- LAMP5 (lysosome associated membrane protein 5)
- THBS4 (thrombospondin 4)
- KRT18 (keratin 18)
- KRT13 (keratin 13)
- COL1A2 (collagen type I alpha 2 chain)
- DCN (decorin)
- AURKA (aurora kinase A)
- NIBAN1 (niban apoptosis regulator 1)
- PSMB8 (proteasome 20S subunit beta 8)
- GALNT12 (polypeptide N-acetylgalactosaminyltransferase 12)
- HSPH1 (heat shock protein family H (Hsp110) member 1)
- IL7R (interleukin 7 receptor)
- FGL2 (fibrinogen like 2)
- TM4SF1 (transmembrane 4 L six family member 1)
- MT1M (metallothionein 1M)
- GPM6A (glycoprotein M6A)
- HLA-DQA1 (major histocompatibility complex, class II, DQ alpha 1)
- IGFBP6 (insulin like growth factor binding protein 6)
- SPRY1 (sprouty RTK signaling antagonist 1)
- KRT15 (keratin 15)
- BHLHE41 (basic helix-loop-helix family member e41)
- MAL (mal, T cell differentiation protein (MAL blood group))
- PITX1 (paired like homeodomain 1)
- HLA-DQB1 (major histocompatibility complex, class II, DQ beta 1)
- CCN3 (cellular communication network factor 3)
- SYNM (synemin)
- RPP25 (ribonuclease P/MRP subunit p25)
- FBLN1 (fibulin 1)
- RRAGD (Ras related GTP binding D)
- PYCR1 (pyrroline-5-carboxylate reductase 1)
- CCL2 (C-C motif chemokine ligand 2)
- APOD (apolipoprotein D)
- TFF3 (trefoil factor 3)
- TGFB3 (transforming growth factor beta 3)
- DENND2D (DENN domain containing 2D)
- IGL (immunoglobulin lambda locus)
- THAP11 (THAP domain containing 11)
- COBL (cordon-bleu WH2 repeat protein)
- CRABP1 (cellular retinoic acid binding protein 1)
- SFN (stratifin)
- XBP1 (X-box binding protein 1)
- CILP (cartilage intermediate layer protein)
- STEAP1 (STEAP family member 1)
- RELN (reelin)
- ANXA1 (annexin A1)
- NBL1 (NBL1, DAN family BMP antagonist)
- NEBL (nebulette)
- OPHN1 (oligophrenin 1)
- TYMS (thymidylate synthetase)
- PKIA (cAMP-dependent protein kinase inhibitor alpha)
- PIP (prolactin induced protein)
- CDKN2C (cyclin dependent kinase inhibitor 2C)
- MTA1 (metastasis associated 1)
- IGF1 (insulin like growth factor 1)
- PLAC8 (placenta associated 8)
- IL1RN (interleukin 1 receptor antagonist)
